Nsd2 (DataSet_11_267)
Mus musculus, KnockTF

Method: differential expression after knockdown or knockout of a transcription factor or cofactor; direction is not given

Most changed genes, in the source's order (200):
Ripk4, Ppp2r2c, Hoxc9, Nxnl2, Gipc2, Gsta3, Prdm5, Mapk8ip2, Nkx3-2, Kcnn2, Cntfr, Srcin1, Obsl1, Inha, Pcdh15, Fbxo41, Rnf17, Pir, Klk1b8, Wwc1, Fam163b, Asphd2, Entpd2, Arhgef17, Capn11,
Ppara, Ak5, AI661453, Sprn, Efcab6, Nes, Plxnb3, Ankrd42, Krt1, Smc1b, Gad1, Fndc8, 1810024B03Rik, Pla2g3, Stmn2, Cdh13, Sult4a1, Arhgef16, Scn4b, Il7, Tmem130, Moxd2, Slc1a2, Gcg, Pcsk1,
Fcer1a, Kif1a, Ttc22, Sox18, Twist1, Gpm6a, Enho, Prom2, Il6, Grpr, Cldn23, Cgn, Lrrn1, Akap14, Rnf217, Grm4, Chrna10, Gm6034, Bex1, Synpo2l, Zfp105, Lrrc18, Fbxl16, Rpp25, Lhb,
Sphkap, Phactr1, Plekhd1, B4galnt3, Dlg5, Podn, Col3a1, Akr1c18, Shroom4, Kazald1, Kcnma1, Styk1, Nanos2, Slc22a13, Pappa2, Tceal5, Ptges, Dixdc1, Scgb3a1, Rnd2, Atp2b2, Rab25, Pfn4, Gdf7, Ltbp1,
Lox, Gpr151, Porcn, Vmn2r100, Fsd1l, Tshb, Nbea, Cdh1, Nmur1, Kirrel3, Oc90, Lgi2, Glt1d1, Wtip, Unc79, Psma8, Srgap1, Kcnc3, Parva, 4930426D05Rik, Cimap1b, Klk1, Sucnr1, Epha3, Amph,
Spaca1, Rab34, Fam171a2, Lipc, Pou5f2, Treml1, Pou5f1, Tmem52, Lingo3, Tomm20l, Scarf2, Plekhs1, Gmpr, Tgfa, Muc13, Cadps2, Npdc1, Nlrp10, Sh2d5, Prph, Fam171a1, Snap91, Myrf, Ccser1, Cntln,
Spag16, Crabp2, Tm4sf20, 4930550C14Rik, C3ar1, Syt13, Artn, Crb3, Egr4, Rimbp3, Sema3f, Atp8b3, Ret, Kndc1, Slc17a7, F12, Krt18, Sdsl, Cd209c, Ctsk, Hhipl2, Clec2l, Cers3, Sp9, Mrap2,
Treh, Gc, Cxcl3, Ark2c, Uchl1, Dock3, Cphx1, Nova2, Apon, Vstm2a, Btbd17, Cachd1, Hbq1a, Gcm2, Spats2, Bfsp2, Mrap, Ccl24, Gpr63, Lin28a, Myom1, Hapln1, Tie1, Panx2, Gdap1l1
